Organism: Homo sapiens
Source: Enrichr library LINCS L1000 Chem Pert Consensus Sigs
Set type: genes differentially expressed after treatment with a drug or compound
Resource: https://maayanlab.cloud/sigcom-lincs/#/Download

Up-regulated or higher (246):
ABCA3 ABCC4 ABHD6 ACAT2 ACOT13 ADAMDEC1 ADAMTS1 AMACR ANK2 AQP4 ARAP2 ATP5PD ATP6V1D ATP8A1 BASP1 BCAS1 BEX3 BIN1 C1QA CA11 CACNA2D2 CACNB2 CASK CCDC91 CCL18
CCNB2 CCSER2 CD200 CDH17 CDK5R1 CEACAM5 CEACAM6 CEMIP CFDP1 CHI3L1 CITED2 CKB CKS2 CLCA1 CLEC2B CLIC2 COLEC12 CXCL12 CXCL13 CYB561 DES DHCR24 DIPK1A DNAJC12 DPY19L1
ECHDC2 ENPP2 EPCAM EPHB2 EVI2A FGFR2 FUT8 GALNT11 GALNT12 GATA3 GATA6 GBP1 GDE1 GIMAP4 GJA1 GLCE GNG11 GOLM1 GPA33 GPR37 GRIA2 GSTA4 HACD1 HAPLN1 HEPH
HMGB3 HOPX HPGD HSD17B6 HSPA2 HTATIP2 ID1 IFITM1 IGFBP4 ISOC1 ITM2A JCHAIN KCNE4 KCNJ2 KDSR KIF20A KLF6 KLHDC2 KLRB1 KRCC1 KRT20 LAMB1 LDB2 LDHB LEFTY1
LHFPL6 LIMCH1 LIPG LPAR1 LPXN LUM LXN LY96 LYZ MAF MAGED2 MAGI2 MAN2A1 MAOA MAP2K4 MAP7 MB ME1 MGP MICAL2 MMP1 MMP12 MMP14 MMP9 MRPL48
MUC2 NAXD NBL1 NCK1 NDNF NKX2-2 NMI NMU NNMT NOX1 NPRL2 NRCAM NUP85 NUPR1 NUSAP1 OGN P2RX5 P3H2 PCCA PCLAF PCP4 PCSK1 PDE4DIP PGBD5 PGC
PHACTR2 PKP2 PLA2G2A PLEK2 PLEKHA5 PLSCR4 PNMA1 POLR2I POSTN POU2AF1 PPP2R5E PREPL PROS1 PRR5L PRSS3 PRUNE2 PSMA3 PTCH1 PTGIS PTPRD PTPRN2 PTTG1 QPCT RAB15 RAB23
RAB27A RAMP1 RBFOX1 RCN1 REEP1 RGS1 RHOBTB3 RNASE1 RUFY3 SAMSN1 SAT1 SATB2 SCG5 SCNN1A SEL1L3 SELENOP SFTPA2 SFTPB SFTPC SGPP1 SIRT3 SLC26A2 SLC26A3 SMAP1 SMPDL3A
SORD SOSTDC1 SPAG16 SPARCL1 SPINK4 SRD5A1 SRGN SRSF7 STEAP1 STX1A STXBP1 TARP TBL1XR1 TCEAL9 TFCP2 TFF1 TFF3 TFPI2 TGFBR2 TMPRSS2 TMT1A TNFAIP3 TNNC1 TOR1A TP53
TPBG TPD52 TRAPPC6A TRIM36 TSPAN12 TSPAN5 TSPAN8 TTC39A TTN TXNDC9 UBA1 UBQLN2 UGT8 VAPB VPS28 WT1 YPEL5 YWHAH ZBTB1 ZIC1 ZSCAN18

Down-regulated or lower (246):
ACKR3, ACSL3, ADA2, ADIPOQ, ADNP2, AEBP1, AGPAT5, AK2, AKAP12, ALB, ALDH4A1, ALDOB, ANGPTL2, ANPEP, AOX1, APOC2, APOD, APOM, ARG1, ARHGAP29, ARID5B, ASGR2, ATG2A, ATP2B1, ATP6V0E2,
AZU1, BHMT, BID, BST2, C3, CA12, CAMK2N1, CCDC47, CCN2, CCN3, CD36, CD55, CDCA4, CDK6, CDO1, CEP57, CFD, CHEK2, CHMP4A, CLDN10, CLGN, COL11A1, CPS1, CRELD2, CRYBG1,
CSF3R, CSGALNACT1, CSRP1, CSRP2, CX3CL1, CXCL14, CYFIP2, DDX3Y, DEFB1, DEGS1, DEPP1, DHRS2, DHRS3, DIAPH1, DIO1, DIP2C, DKK4, DLK1, DNAJB1, E2F2, EGR1, EIF1AY, ELANE, EPB41L2, EPHA2,
ERAP1, F5, FABP4, FBLN2, FBXO21, FGR, FRY, FST, FXYD2, GAA, GABRP, GAS7, GC, GLA, GLDC, GNPTAB, GPX3, GSTM3, GTF3A, HAL, HBD, HEATR1, HERC5, HLA-DQA1, HOXB6,
HOXD1, HP, HPD, IARS2, IFRD1, IFRD2, IGF2BP3, INAVA, INHBB, INPP4B, IRAK3, ITGB1BP1, ITPRID2, JAG1, JUP, KANK1, KAZN, KDM5D, KHDRBS3, KIAA0930, KLF9, KLHL21, KLK10, KLK11, KRT10,
KRT13, KRT14, KRT17, KRT23, KRT5, KRT7, L1CAM, LILRA2, LPL, LYPD1, LYPD3, LYST, MAOB, MCAM, MEIS2, MT1G, MT1H, MT1X, MUC16, MUC4, MXRA5, NCOA2, NEDD9, NES, NFAT5,
NKX3-1, NPTX2, NR2F6, NSG1, NVL, OGDHL, OXTR, P4HTM, PAH, PCK1, PCK2, PEG10, PFKP, PHLPP1, PIK3CD, PIPOX, PLAT, PLCB1, PLEKHM1, PLIN1, PLPPR1, PPBP, PPL, PPP1R14B, PPP2R2B,
PRKCA, PRPF4, PRTN3, PTP4A2, PTX3, RAB11FIP1, RAI2, RAPGEF2, RBM3, RCAN1, RNASE2, RPS4Y1, RRAGD, S100A12, S100A2, SACS, SCGB1D2, SCGB2A2, SCUBE2, SERPINA5, SERPINA7, SERPINB2, SERPINC1, SIGLEC15, SIK1,
SLC39A14, SLC47A1, SLC7A1, SLC7A5, SNX7, SOX9, SUCO, SULT2A1, SUPV3L1, SYBU, TBL1X, TFAP2C, TGFA, TGFBI, TIMP2, TIMP4, TKTL1, TLE1, TLK2, TM4SF4, TM7SF2, TMPRSS3, TMX4, TNC, TNFAIP2,
TNFRSF10B, TNFSF10, TNIP1, TNS3, TOB1, TP53BP2, TRIB2, TSNAX, TUBA4A, TXLNA, UCP2, USP3, VCL, VTCN1, WASHC4, WSB1, YME1L1, ZBTB18, ZCCHC2, ZNF217, ZNF512B

Gene list: Ibandronic-Acid
